Organism: Homo sapiens
Source: Enrichr library Gene Perturbations from GEO
Set type: genes differentially expressed after knockdown, knockout, mutation or overexpression of the named gene
Resource: http://www.ncbi.nlm.nih.gov/geo/

Up-regulated or higher (381):
ABRACL ADAM10 ADAR ADD3 ADGRF5 ADGRG6 ADM ANXA4 ANXA7 AP3S1 APP ARF4 ARHGEF3 ARL4A ARL6IP5 ARL8B ARLN ARMCX1 ARMCX3 ARMCX6 ARPC3 ASAP2 ATF4 ATOX1 ATP1B1
ATP5F1E ATP5MK ATP5PD ATP5PF ATP6AP2 ATP6V0D1 ATP6V0E1 ATP6V1B2 ATP6V1F ATP6V1G1 B2M BEX1 BEX3 BLCAP BMI1 BST2 BTBD1 BTG1 C14orf119 C18orf32 C19orf53 C6orf62 CALU CARD16 CASP7
CAV1 CAVIN2 CCL2 CD109 CD164 CD63 CD93 CD99 CDC42EP5 CDC50A CDIPT CEBPB CFI CHCHD1 CHMP5 CHN1 CIAO2A CLEC14A CMPK2 CNIH1 COL4A1 COL4A2 COL5A2 COX6C CRIM1
CTHRC1 CTSA CTSL CXCL1 CXCL11 CXCL2 CXCL5 CXCL8 CYSTM1 DCAF6 DDIT4 DDX5 DDX60L DIRAS3 DNAJA1 DPM1 DTX3L DYNLL1 DYSF EDF1 EDN1 EID1 EIF4A2 ELK3 EMC6
EMCN EMP1 EOGT EPSTI1 FABP5 FAM107B FAM124B FAM32A FBN1 FLRT2 FN1 FSTL1 FTH1 FTH1P5 FTL GABARAP GABARAPL2 GADD45A GALNT7 GAS5 GIMAP2 GJA1 GLB1 GLRX GNG11
GNS GOLPH3 GRN GSTO1 GTF2IP1 GTF3C6 H1-0 H2AC19 H2BC12 HADHB HERPUD1 HEXB HIF1A HLA-A HLA-B HLA-C HLA-E HLA-F HLA-G HLA-J HMOX1 HOXA9 HSBP1 HSPA5 HTATIP2
IAH1 ICAM1 ICAM2 IER3 IFI16 IFI27 IFI44 IFI44L IFI6 IFIT1 IFIT3 IFITM1 IFITM2 IFITM3 IFT20 IGF2R IGFBP7 IL32 INPP1 IQGAP1 IRF2BPL ISCU ISG15 ITGA5 ITGAV
ITM2B JAG1 JOSD1 JTB KCNJ2 KCTD12 KDR LAMB1 LAMC1 LAMP1 LAP3 LAPTM4A LAPTM4B LATS2 LINC00520 LMO2 LOC100510649 LOC728825 LRP11 LTAP1 LY96 MANSC1 MAP1LC3B MAPK6 MARCKS
MARCKSL1 METTL9 MFSD1 MGARP MIR4435-2HG MLLT11 MMP1 MMRN1 MRFAP1 MRPL36 MT-ND3 MT-ND4 MX1 MYCT1 MYL12A MYL6 NARS1 NBPF10 NBPF11 NBPF14 NBPF15 NCOA4 NCSTN NDRG4 NDUFA1
NDUFA8 NDUFB1 NEDD8 NEU1 NFE2L1 NFKBIA NGRN NMI NNMT NOP10 NORAD NPC2 NR2F2 NRCAM NRIP1 NUDT19 OAS1 OAS2 OAS3 OS9 OSBPL9 OST4 P4HB PALM2AKAP2 PAM
PAPSS2 PARP12 PDIA6 PDLIM1 PFDN5 PFN2 PHACTR2 PIGY PKD1P1 PKIG PLA2G4A PLK2 PLOD2 PLPP3 PLS3 PLSCR1 PLSCR4 PMP22 PON2 PPIC PRCP PRKCH PRNP PRSS23 PSAP
PSMB4 PTENP1 PTGR1 PTGS1 PTPRK PTTG1IP PTX3 RAB1A RAB5A RAB6C RAB9A RCN1 RGS2 RHOJ RNASE1 RNASEK RND3 RNF13 RNF149 RNF7 RPL36AL RPL39 RPN2 RPS25 RRAGC
RSAD2 RTN4 S100A11 SASH1 SAT1 SDCBP SEC11A SELENOF SEM1 SERINC1 SERPINE1 SERPINH1 SH2B3 SH3BP5 SHE SLC2A12 SLC38A2 SLC7A11 SNHG1 SNHG32 SRGN SRP19 SRPX STAT1 STOM
STX12 SUCO SUMF1 SUMO2 TAF7 TBCA TBPL1 TCEAL4 TCEAL8 TCIM TFPI TFPI2 THBS1 TM2D2 TM4SF1 TM9SF2 TMBIM1 TMED7 TMEM263 TMSB10 TMSB4X TNFRSF10B TNFSF15 TNFSF18 TOMM7
TPM1 TPP1 TRAPPC3 TRIAP1 TRIM16 TRIM22 TSC22D1 TUG1 TWSG1 TXN TXNDC5 TXNIP UBB UBC UBE2E3 UBE2L6 UGCG UHRF2 UQCRFS1 VAMP3 VWF WARS1 WASHC2C WSB1 XAF1
XIST YPEL5 YWHAG ZBTB8A ZFAS1 ZNF267

Down-regulated or lower (219):
ACAT2, ACLY, ACTB, ACTG1, AKR1B1, ALDOA, ANLN, ANXA2, ANXA2P2, ARHGAP18, ARHGDIB, ARL6IP1, ARPC1B, ATP5F1A, ATP5F1B, BMX, BUB3, C12orf57, C1QBP, CANX, CAPNS1, CCNB1, CCT2, CCT4, CCT7,
CDH5, CDK1, CDK2AP1, CHCHD2, CKS1B, CKS2, COX7B, CRIP2, CXCR4, CYTL1, DDX21, DEK, DKK1, DLGAP5, DYNLT1, EBPL, EEF1B2, EEF1G, EEF2, EFEMP1, EIF3CL, EIF3D, EIF3E, EIF5A, ENO1,
FBL, FDFT1, FDPS, FIS1, GAPDH, GBE1, GLO1, GMFB, GNG10, GNG5, GPX1, GSKIP, H2AZ1, H3P6, HHIP, HMGB1, HMGB2, HMGCR, HMGN2, HNRNPA1P10, HNRNPA3, HSP90AA1, HSP90AB1, HSPA8, HSPE1,
IPO11, KPNA2, KRT18, LBR, LDHA, LDHB, LGALS1, LUZP6, LXN, MAP1B, MIF, MIR1244-3, MRPS24, MSMO1, MT-CO2, MT1E, MT1H, MT1HL1, MT1X, MT2A, NAA50, NDUFS5, NHP2, NME1, NME1-NME2,
NPM1, NUCKS1, NUSAP1, OCIAD2, ODC1, PABPC1, PABPC3, PBK, PCLAF, PCNA, PFN1, PGK1, PHB2, PKM, PLP2, PNP, PNRC2, PPA1, PPIA, PRC1, PROCR, PTMA, PTMAP5, PTTG1, RACGAP1,
RACK1, RALA, RBBP7, RGS5, RNF11, RPL10, RPL10A, RPL11, RPL12, RPL13, RPL13A, RPL13AP6, RPL14, RPL15, RPL17, RPL18, RPL18AP3, RPL21, RPL22L1, RPL23A, RPL24, RPL26, RPL27A, RPL29, RPL3,
RPL32, RPL35, RPL35A, RPL36A, RPL37A, RPL4, RPL41, RPL5, RPL7, RPL7A, RPL8, RPL9, RPLP0, RPLP0P6, RPS11, RPS12, RPS13, RPS14P3, RPS16, RPS17, RPS18, RPS2, RPS21, RPS23, RPS26,
RPS27A, RPS3, RPS3A, RPS4X, RPS4Y1, RPS5, RPS6, RPS7, RPS8, RPS9, RPSA, RRM2, S100A16, S100A6, SEPTIN10, SLC25A3, SLC25A5, SLC25A6, SNRPB, SNRPD2, SNRPF, SRP9, SRSF2, STUB1, TCEAL9,
TMA7, TMEM123, TOMM20, TRMT5, TSPO, TUBA1A, TUBA1B, TUBA1C, TUBB, TUBB4B, TXNRD1, TYMS, UBE2C, UBE2S, VIM, WWTR1, YBX1, YWHAQ, ZWINT

Gene list: WTAP KD human GSE2327 sample 96
Study: GSE2327
